prenylamine-1737
Homo sapiens, Harmonizome dataset CMAP Signatures of Differentially Expressed Genes for Small Molecules

Set type: small molecule perturbation
Association: gene-small molecule associations by differential expression of gene following small molecule perturbation
Measurement: gene expression by microarray

Increased expression (99):
ABCF2 AGXT AIF1 ARHGEF7 ASCC2 BMAL1 CACNG4 CBX6 CCT6A CD8A CIZ1 COQ4 CREB3 CSNK1D CXCL10 CYLD DDX60 DOCK4 DPH2 ECE1 EIF2AK2 ETV7 FANCF FASTK GABRR2
GON4L HERC5 HP1BP3 IFI16 IFI35 IFI44 IFI6 IFIH1 IFIT1 IFIT2 IFIT3 IFIT5 IFITM1 INPP5K IRF7 IRF9 ISG15 ITGA2B ITGA7 KDM4B KLHL3 KYNU LAP3 METTL13 MFN1
MT1E MT1F MT1G MT1H MT1HL1 MT1M MT1X MT2A MX1 MX2 NCAPH NDRG2 NOL12 NR4A2 NRIP1 NUS1P3 NXT2 OAS1 OASL OGA PAFAH1B3 PARD3 PCIF1 PDLIM1 PLEKHO1
RAB5C RIGI RPLP2 SAFB SAMD9 SBNO1 SGK1 SIGLEC7 SLC30A1 SLC5A5 SLCO4A1 SMG7 SNX11 SP110 STAT1 TCF3 TNFSF10 TRIM21 TRIM22 UBE2L6 UBE4B XAF1 ZNF24 ZSCAN32

Decreased expression (99):
- DLST (dihydrolipoamide S-succinyltransferase)
- H2BC12L (H2B clustered histone 12 like)
- DRAM1 (DNA damage regulated autophagy modulator 1)
- ATAD3A (ATPase family AAA domain containing 3A)
- FBXO5 (F-box protein 5)
- DDX54 (DEAD-box helicase 54)
- CFAP74 (cilia and flagella associated protein 74)
- PGAP4 (post-GPI attachment to proteins GalNAc transferase 4)
- S100A9 (S100 calcium binding protein A9)
- ADTRP (androgen dependent TFPI regulating protein)
- COQ2 (coenzyme Q2, polyprenyltransferase)
- DECR2 (2,4-dienoyl-CoA reductase 2)
- PODNL1 (podocan like 1)
- PEPD (peptidase D)
- SEC61B (SEC61 translocon subunit beta)
- CD82 (CD82 molecule)
- NIPSNAP2 (nipsnap homolog 2)
- DYSF (dysferlin)
- MAGOHB (mago homolog B, exon junction complex subunit)
- MRPL4 (mitochondrial ribosomal protein L4)
- C1QTNF1 (C1q and TNF related 1)
- TOE1 (target of EGR1, exonuclease)
- ADORA3 (adenosine A3 receptor)
- PHKG2 (phosphorylase kinase catalytic subunit gamma 2)
- PPRC1 (PPARG related coactivator 1)
- ZNF250 (zinc finger protein 250)
- TOM1L1 (target of myb1 like 1 membrane trafficking protein)
- ANKRA2 (ankyrin repeat family A member 2)
- UBXN8 (UBX domain protein 8)
- NRGN (neurogranin)
- NHLRC2 (NHL repeat containing 2)
- PHLDA2 (pleckstrin homology like domain family A member 2)
- PTTG3P (pituitary tumor-transforming 3, pseudogene)
- RINT1 (RAD50 interactor 1)
- UNG (uracil DNA glycosylase)
- TNRC6B (trinucleotide repeat containing adaptor 6B)
- BBOF1 (basal body orientation factor 1)
- LINC00339 (long independently transcribed non-coding RNA 339)
- SPON2 (spondin 2)
- CSTF3 (cleavage stimulation factor subunit 3)
- FGL1 (fibrinogen like 1)
- ZNF770 (zinc finger protein 770)
- SDF2L1 (stromal cell derived factor 2 like 1)
- PARM1 (prostate androgen-regulated mucin-like protein 1)
- THOP1 (thimet oligopeptidase 1)
- DRD5 (dopamine receptor D5)
- MTG1 (mitochondrial ribosome associated GTPase 1)
- PDSS2 (decaprenyl diphosphate synthase subunit 2)
- KIFC1 (kinesin family member C1)
- RRM2 (ribonucleotide reductase regulatory subunit M2)
- S100A8 (S100 calcium binding protein A8)
- OR7E156P (olfactory receptor family 7 subfamily E member 156 pseudogene)
- AHCTF1 (AT-hook containing transcription factor 1)
- PIN1 (peptidylprolyl cis/trans isomerase, NIMA-interacting 1)
- SLC36A1 (solute carrier family 36 member 1)
- MPP3 (MAGUK p55 scaffold protein 3)
- HLA-DRB1 (major histocompatibility complex, class II, DR beta 1)
- RP2 (RP2 activator of ARL3 GTPase)
- NUDT13 (nudix hydrolase 13)
- LAS1L (LAS1 like ribosome biogenesis factor)
- MCM9 (minichromosome maintenance 9 homologous recombination repair factor)
- CRADD (CARD and death domain containing adaptor protein)
- ABCA11P (ATP binding cassette subfamily A member 11, pseudogene)
- FKTN (fukutin)
- P2RX5 (purinergic receptor P2X 5)
- BLMH (bleomycin hydrolase)
- HELLS (helicase, lymphoid specific)
- LZTR1 (leucine zipper like post translational regulator 1)
- APOBR (apolipoprotein B receptor)
- TRIM9 (tripartite motif containing 9)
- CCNP (cyclin P)
- MOCS2 (molybdenum cofactor synthesis 2)
- PITPNC1 (phosphatidylinositol transfer protein cytoplasmic 1)
- NIP7 (nucleolar pre-rRNA processing protein NIP7)
- MYL12A (myosin light chain 12A)
- HOPX (HOP homeobox)
- PRG2 (proteoglycan 2, pro eosinophil major basic protein)
- CDCA4 (cell division cycle associated 4)
- FCHSD2 (FCH and double SH3 domains 2)
- FIP1L1 (factor interacting with PAPOLA and CPSF1)
- METTL25B (methyltransferase like 25B)
- LMNB1 (lamin B1)
- E2F8 (E2F transcription factor 8)
- STAG3 (STAG3 cohesin complex component)
- SHTN1 (shootin 1)
- APH1B (aph-1B gamma-secretase subunit)
- DPYD (dihydropyrimidine dehydrogenase)
- TGFBRAP1 (transforming growth factor beta receptor associated protein 1)
- PPT1 (palmitoyl-protein thioesterase 1)
- POTEKP (POTE ankyrin domain family member K, pseudogene)
- TMEM106C (transmembrane protein 106C)
- CDC45 (cell division cycle 45)
- HAAO (3-hydroxyanthranilate 3,4-dioxygenase)
- WFDC2 (WAP four-disulfide core domain 2)
- TEX264 (testis expressed 264, ER-phagy receptor)
- RHPN1-AS1 (RHPN1 antisense RNA 1)
- ASF1B (anti-silencing function 1B histone chaperone)
- TSPYL2 (TSPY like 2)
- CRYL1 (crystallin lambda 1)
